# Atazanavir (sulfate)_AN3 CA

Organism: Homo sapiens
Source: Harmonizome dataset Tahoe Therapeutics Tahoe 100M Perturbation Atlas
Set type: drug perturbation
Association: gene-drug perturbation associations by differential expression of gene following drug perturbation
Measurement: gene expression by RNA-seq

Atazanavir (sulfate) perturbation in AN3 CA cell line (Tahoe Therapeutics)

Increased expression (100):
VIM, PABPC1, PTMA, MGP, HNRNPA1, B2M, MT2A, NPM1, RPS12, ERO1A, EEF1A1, RPS6, DDIT4, IER3, EIF1, HSP90B1, ENO1, PGK1, CALR, RPLP1, UBC, GAPDH, RACK1, RPL23, RPS19,
RPL19, FLNB, RPS3, RPS13, TMSB4X, PDIA3, TPI1, RPS8, TNIP1, ASPH, RPL26, RBPJ, RPL7A, MYH9, NAMPT, RBM39, FNIP1, KTN1, P4HA1, RPL11, RPS23, MAP3K2, DST, MCL1, HNRNPU,
SRSF11, S100A9, MKLN1, CNOT8, LAMA4, HNRNPH1, HSP90AB1, ID2, AKAP12, PTPN12, ACSL3, NBR1, CCNL1, SQSTM1, ERRFI1, RPLP0, INSIG2, XPO1, BNIP3, UBA6, RPL31, PELI1, ACTR3, CSDE1, NDRG1,
IRF2BP2, CD55, TRPM7, KDM3A, UBE2B, CALM2, TAF15, CHCHD2, PAIP2, CCNG2, OXSR1, ITGB1, SETD5, HELZ, RPLP2, LMO7, HIVEP2, FN1, MED13, PRRC2C, RPL12, GPRC5A, YWHAE, LDHA, SCARB2

Decreased expression (100):
- MEST (mesoderm specific transcript)
- PDE4D (phosphodiesterase 4D)
- HMGA2 (high mobility group AT-hook 2)
- CADM2 (cell adhesion molecule 2)
- PRKG1 (protein kinase cGMP-dependent 1)
- MEOX2 (mesenchyme homeobox 2)
- TPK1 (thiamin pyrophosphokinase 1)
- TSHZ2 (teashirt zinc finger homeobox 2)
- B3GALT1 (beta-1,3-galactosyltransferase 1)
- THSD4 (thrombospondin type 1 domain containing 4)
- GMDS (GDP-mannose 4,6-dehydratase)
- ARID1B (AT-rich interaction domain 1B)
- DLG1 (discs large MAGUK scaffold protein 1)
- MSRB3 (methionine sulfoxide reductase B3)
- RANBP17 (RAN binding protein 17)
- SEPTIN11 (septin 11)
- FBXL7 (F-box and leucine rich repeat protein 7)
- IMMP2L (inner mitochondrial membrane peptidase subunit 2)
- PCDH7 (protocadherin 7)
- BCOR (BCL6 corepressor)
- FBXL17 (F-box and leucine rich repeat protein 17)
- FGFR1 (fibroblast growth factor receptor 1)
- TCF12 (transcription factor 12)
- DOCK3 (dedicator of cytokinesis 3)
- SHROOM3 (shroom family member 3)
- WDFY3 (WD repeat and FYVE domain containing 3)
- PHF14 (PHD finger protein 14)
- TAS2R14 (taste 2 receptor member 14)
- NBEA (neurobeachin)
- VPS13B (vacuolar protein sorting 13 homolog B)
- RAB7A (RAB7A, member RAS oncogene family)
- APBB2 (amyloid beta precursor protein binding family B member 2)
- ZBTB20 (zinc finger and BTB domain containing 20)
- TEAD1 (TEA domain transcription factor 1)
- NFIB (nuclear factor I B)
- BMPR1A (bone morphogenetic protein receptor type 1A)
- ARL15 (ARF like GTPase 15)
- PDGFC (platelet derived growth factor C)
- FBXO11 (F-box protein 11)
- PRKN (parkin RBR E3 ubiquitin protein ligase)
- FBXW11 (F-box and WD repeat domain containing 11)
- ATG10 (autophagy related 10)
- PPP1R9A (protein phosphatase 1 regulatory subunit 9A)
- RNF130 (ring finger protein 130)
- STXBP5 (syntaxin binding protein 5)
- CDK6 (cyclin dependent kinase 6)
- MATR3 (matrin 3)
- NFIA (nuclear factor I A)
- SOX6 (SRY-box transcription factor 6)
- TTC28 (tetratricopeptide repeat domain 28)
- HDAC8 (histone deacetylase 8)
- FAF1 (Fas associated factor 1)
- ARB2A (ARB2 cotranscriptional regulator A)
- GBE1 (1,4-alpha-glucan branching enzyme 1)
- BOC (BOC cell adhesion associated, oncogene regulated)
- HECTD4 (HECT domain E3 ubiquitin protein ligase 4)
- KAZN (kazrin, periplakin interacting protein)
- MAPK8 (mitogen-activated protein kinase 8)
- PARVA (parvin alpha)
- KIAA1328 (KIAA1328)
- ZFAND3 (zinc finger AN1-type containing 3)
- TPST1 (tyrosylprotein sulfotransferase 1)
- MIPOL1 (mirror-image polydactyly 1)
- SENP6 (SUMO specific peptidase 6)
- PCM1 (pericentriolar material 1)
- ELOVL5 (ELOVL fatty acid elongase 5)
- WDR27 (WD repeat domain 27)
- PBX3 (PBX homeobox 3)
- CUX1 (cut like homeobox 1)
- ARIH1 (ariadne RBR E3 ubiquitin protein ligase 1)
- AFG2A (AAA ATPase AFG2A)
- NIPBL (NIPBL cohesin loading factor)
- RAD51B (RAD51 paralog B)
- VCL (vinculin)
- USP47 (ubiquitin specific peptidase 47)
- RALGAPA1 (Ral GTPase activating protein catalytic subunit alpha 1)
- MBD5 (methyl-CpG binding domain protein 5)
- MGMT (O-6-methylguanine-DNA methyltransferase)
- MIB1 (MIB E3 ubiquitin protein ligase 1)
- PSMD1 (proteasome 26S subunit, non-ATPase 1)
- ATAD2B (ATPase family AAA domain containing 2B)
- LYPD6 (LY6/PLAUR domain containing 6)
- WDR70 (WD repeat domain 70)
- FUT8 (fucosyltransferase 8)
- RABGAP1L (RAB GTPase activating protein 1 like)
- COTL1 (coactosin like F-actin binding protein 1)
- SCLT1 (sodium channel and clathrin linker 1)
- VTI1A (vesicle transport through interaction with t-SNAREs 1A)
- JMJD1C (jumonji domain containing 1C)
- PKP4 (plakophilin 4)
- EXOC4 (exocyst complex component 4)
- NUDT3 (nudix hydrolase 3)
- LATS2 (large tumor suppressor kinase 2)
- KANK1 (KN motif and ankyrin repeat domains 1)
- ITFG1 (integrin alpha FG-GAP repeat containing 1)
- ANKRD17 (ankyrin repeat domain 17)
- HNRNPC (heterogeneous nuclear ribonucleoprotein C)
- WWOX (WW domain containing oxidoreductase)
- BCAS3 (BCAS3 microtubule associated cell migration factor)
- ARID2 (AT-rich interaction domain 2)
